SAR405838
Homo sapiens, Enrichr library LINCS L1000 Chem Pert Consensus Sigs

Set type: genes differentially expressed after treatment with a drug or compound
Resource: https://maayanlab.cloud/sigcom-lincs/#/Download

Up-regulated or higher (240):
KLC1, ZFPM2, XPOT, SPRR2B, FKBP11, CHST11, PTPRE, YPEL5, MICALL1, XBP1, PTPRD, GRB10, CERS6, IL6ST, FBXO28, GRAMD2B, ABHD4, MVP, RPS6KA2, SERPINE1, BASP1, BCAT1, SLC35A3, BLVRB, SLC2A1,
SQSTM1, EIF4G3, SERPINB6, MT1F, MXI1, ACSL5, DPEP1, SLC67A1, MT1HL1, ORAI3, GAS6, FAM107A, SESN1, DDB2, TIGAR, MME, S100A2, LAMC2, DDIT4, PRKD1, SPRR1B, ASCC3, ASNS, TP53I3, YBX3,
PSAT1, TOB1, AGO3, UTP14A, CLNS1A, RASSF2, SLC16A1, G0S2, CSTA, DUSP6, AMACR, BLCAP, SERPINB5, TM4SF1, ALDH1A3, SNAI2, CTSZ, DSE, EPHB2, CCPG1, CCNG1, TNIP1, ZMAT3, IER3, DCTN4,
MT1G, SLC39A14, IL1B, CEBPB, CDKN1A, COTL1, MCL1, ATF4, ZNF423, BTN3A3, TIPARP, FBN2, ELL2, ECI2, TPP1, CD55, ISCU, ARHGEF2, EIF5, S100A7, RPS6KA1, TRAF5, IL6R, KIF5C, CBS,
FAS, AOC1, SCPEP1, MAST4, TRIM22, TAP1, MACF1, VEGFA, SAT1, SLC7A1, SNCA, DIPK1A, NACC2, EIF4EBP1, TNFRSF10B, FLG, PHLDA1, CHAC1, SLC1A5, NR4A2, DHRS3, ATXN1, MAFF, AK4, PTPRK,
SLC7A11, FNDC3B, WT1, HMOX1, CSNK1G3, MCUR1, SEL1L3, REG1A, ASS1, COPA, PCK2, SERPINB1, COL4A5, PERP, GATA6, MECOM, F2RL1, PRNP, SPATS2L, RABEP2, CALML3, RPS27L, GALNT10, MYO5A, FOSL1,
EPB41L4B, KANK1, RNF128, SFN, MOCOS, TRIB3, PRKCA, PHLDA2, FEZ1, AP2B1, PCCB, ITPRID2, MT1H, RGS1, LAMA3, DOK5, ABCG1, IL33R, IL1A, PMAIP1, EPHA2, PIR, PLEKHA5, HSPA13, LAMB3,
GPX1, INPP1, VDAC2, MTHFD2, MCTP1, P4HA2, ISG20, PSTPIP2, DNAJC12, LRP10, IBTK, CELSR1, RNF11, SAMSN1, FAM162A, SLC1A4, ACKR3, ATF3, PPP1R15A, RANBP2, NMRK1, JAG1, RCN1, PTHLH, DRAM1,
DHRS7, GSDME, SLC3A2, SERPINB2, FDXR, FTH1, UFM1, GFPT1, SRPX, MT1X, CTH, IL15RA, UBR5, PRKCH, LOX, CDA, KRT6A, CXCL8, LASP1, CCDC90B, CST7, AREG, TERF2IP, MT2A, IRF7,
PJA2, PLK3, FOSL2, SLC30A1, COL9A2, YRDC, SLC7A5, CDH17, FCGBP, BTG2, HERPUD1, TNFSF4, ACOX1, GREM1, IL1RN

Down-regulated or lower (248):
CDCA8 AURKB MIS18A NFIB MAD2L1 LGR4 KIF23 SHCBP1 SPAG5 NEK2 MCM6 ARL6IP1 RACGAP1 VCAM1 NDC80 MCM10 STMN1 MAP7 GAS1 CDCA3 HELLS GTSE1 CDC25B HMMR TMEM123
COQ2 BUB1 MSH2 HMGCS1 PLK1 UBE2C ESPL1 CD320 GUSB THY1 CCL19 CCNF HOXC10 EXOSC9 RPA3 LUM SKP2 CILP PCLAF GINS1 DSCC1 PRDX2 NUP107 KIFC1 LY6E
ASF1B KPNA2 NUDT1 BEX1 RANBP1 PBK MYCN THBS2 ENPP2 CENPM CDC20 RAD51AP1 TYMS APOBEC3B ADAT1 SAP30 TRIP13 LMNB2 RFC3 CKAP2 TACC3 MAGED1 TIMM17B ZWINT SFRP1
NNMT TPRKB ANKRD10 BIRC5 FADS2 TK1 CCN2 MELK UBE2S MYBPC1 CENPA PROM1 EXO1 CDC45 TPX2 DCK ECT2 SOD2 SLIT2 DHFR MCM2 GABRP TAGLN HOPX USP1
FGFR3 KIF18B KIF4A RFWD3 DAPK1 HMGB1 NCAPG2 CENPF TIMP3 NR2F2 CKS1B CDK1 MCM7 FBXO5 TMEM97 NEMP1 PXMP2 SPINK2 MYBL1 E2F8 METRN BARD1 PEG10 KIF15 C3
ORC6 SMC4 TESC CXCL2 DEPDC1 NCAPD3 LBR OIP5 NUSAP1 DCLRE1C HSPA14 BSG MYBL2 MMP7 PTTG1 G6PD MKI67 GINS2 GPX3 AGR2 TMEM165 TIMELESS HJURP KIF11 TMSB15A
UBR7 CIT CENPU IDH2 PAXIP1 FABP7 FXYD2 MCM5 NOTCH2NLA FOXM1 PSRC1 SLBP POLE2 IMPA2 IGFBP5 SYT1 PRC1 FGF13 CDC7 ATP6V1D CRYAB RFC5 TOP2A TROAP PIMREG
CCNA2 EIF5A PARPBP CYBA CDC25C GUCY1A1 CEP55 TNC DHRS2 HADH SSBP2 HOXC6 FANCI TMEM106C MCM4 NCAPD2 SMC2 LMNB1 HMGB3 CDKN3 ATAD2 CARHSP1 AURKA NEIL3 MCM3
DTYMK IRS1 VRK1 NCAPG TTK DTL FEN1 COL1A2 GPNMB PRIM1 YKT6 CKS2 SUV39H1 DHCR7 MGP EZH2 ARHGDIB RBM3 CXCL5 CDT1 ADGRG2 PON3 KIF18A CHEK2 DUT
RRM2 NFATC3 CYP1B1 DBF4 ASPM CCNB2 RFC4 TMPO KIF14 PTGER4 CDC6 KRT7 TSPAN13 HMGB2 SPC25 CENPE COL6A3 KIF20A PDAP1 DLGAP5 NCAPH CCNB1 CAV1
